# Prestwick-675-2187

Organism: Homo sapiens
Source: Harmonizome dataset CMAP Signatures of Differentially Expressed Genes for Small Molecules
Set type: small molecule perturbation
Association: gene-small molecule associations by differential expression of gene following small molecule perturbation
Measurement: gene expression by microarray

Increased expression (97):
- A4GALT (alpha 1,4-galactosyltransferase (P1PK blood group))
- ABLIM1 (actin binding LIM protein 1)
- ACOT7 (acyl-CoA thioesterase 7)
- ACSBG2 (acyl-CoA synthetase bubblegum family member 2)
- ACTC1 (actin alpha cardiac muscle 1)
- ACTG2 (actin gamma 2, smooth muscle)
- ADAMTS7 (ADAM metallopeptidase with thrombospondin type 1 motif 7)
- AFDN (afadin, adherens junction formation factor)
- ATP8A1 (ATPase phospholipid transporting 8A1)
- B9D1 (B9 domain containing 1)
- BIN1 (bridging integrator 1)
- BMP1 (bone morphogenetic protein 1)
- BTN3A1 (butyrophilin subfamily 3 member A1)
- BUB1 (BUB1 mitotic checkpoint serine/threonine kinase)
- CD200 (CD200 molecule)
- CDC42BPA (CDC42 binding protein kinase alpha)
- CDK10 (cyclin dependent kinase 10)
- CLTA (clathrin light chain A)
- CYP1A1 (cytochrome P450 family 1 subfamily A member 1)
- DCHS2 (dachsous cadherin-related 2)
- DCTN2 (dynactin subunit 2)
- DEFA4 (defensin alpha 4)
- DLGAP4 (DLG associated protein 4)
- DLK2 (delta like non-canonical Notch ligand 2)
- DNAJC4 (DnaJ heat shock protein family (Hsp40) member C4)
- DPT (dermatopontin)
- EGR4 (early growth response 4)
- ELP1 (elongator acetyltransferase complex subunit 1)
- ERG28 (ergosterol biosynthesis 28 homolog)
- FBXO4 (F-box protein 4)
- FLOT1 (flotillin 1)
- FOXP3 (forkhead box P3)
- FRS3 (fibroblast growth factor receptor substrate 3)
- FURIN (furin, paired basic amino acid cleaving enzyme)
- GJA9 (gap junction protein alpha 9)
- GJC2 (gap junction protein gamma 2)
- GP5 (glycoprotein V platelet)
- GSTA1 (glutathione S-transferase alpha 1)
- GTPBP1 (GTP binding protein 1)
- HCFC1R1 (host cell factor C1 regulator 1)
- HFE (homeostatic iron regulator)
- HLCS (holocarboxylase synthetase)
- HOMER3 (homer scaffold protein 3)
- HSF1 (heat shock transcription factor 1)
- HTR7 (5-hydroxytryptamine receptor 7)
- IDH3G (isocitrate dehydrogenase (NAD(+)) 3 non-catalytic subunit gamma)
- IDI2-AS1 (IDI2 antisense RNA 1)
- IGFBP2 (insulin like growth factor binding protein 2)
- IL10 (interleukin 10)
- IL1R2 (interleukin 1 receptor type 2)
- INPP5K (inositol polyphosphate-5-phosphatase K)
- KDM8 (lysine demethylase 8 (putative))
- KL (klotho)
- LAMP1 (lysosome associated membrane protein 1)
- LTB4R (leukotriene B4 receptor)
- MAGEA5P (MAGE family member A5, pseudogene)
- MAP3K1 (mitogen-activated protein kinase kinase kinase 1)
- MAP4 (microtubule associated protein 4)
- MC2R (melanocortin 2 receptor)
- MLLT3 (MLLT3 super elongation complex subunit)
- MMP7 (matrix metallopeptidase 7)
- NEU3 (neuraminidase 3)
- NFKBIL1 (NFKB inhibitor like 1)
- NR4A1 (nuclear receptor subfamily 4 group A member 1)
- NR6A1 (nuclear receptor subfamily 6 group A member 1)
- PADI4 (peptidyl arginine deiminase 4)
- PAK5 (p21 (RAC1) activated kinase 5)
- PAPPA2 (pappalysin 2)
- PCDHGA8 (protocadherin gamma subfamily A, 8)
- PDGFRB (platelet derived growth factor receptor beta)
- PDK4 (pyruvate dehydrogenase kinase 4)
- PGCKA1 (PDCD10 and GCKIII kinases associated 1)
- PLCH1 (phospholipase C eta 1)
- PPIL2 (peptidylprolyl isomerase like 2)
- PYCR3 (pyrroline-5-carboxylate reductase 3)
- PYGB (glycogen phosphorylase B)
- RB1 (RB transcriptional corepressor 1)
- RBMY2FP (RNA binding motif protein Y-linked family 2 member F, pseudogene)
- RHOC (ras homolog family member C)
- SCHIP1 (schwannomin interacting protein 1)
- SERHL2 (serine hydrolase like 2)
- SLC28A3 (solute carrier family 28 member 3)
- SLC67A1-AS (SLC67A1 antisense RNA)
- SNCA (synuclein alpha)
- SP110 (SP110 nuclear body protein)
- STUM (stum, mechanosensory transduction mediator homolog)
- SYN2 (synapsin II)
- TAP2 (transporter 2, ATP binding cassette subfamily B member)
- TFF2 (trefoil factor 2)
- TNNI3 (troponin I3, cardiac type)
- TPM1 (tropomyosin 1)
- TRIM15 (tripartite motif containing 15)
- TRPM1 (transient receptor potential cation channel subfamily M member 1)
- TSPAN4 (tetraspanin 4)
- ZC3H7B (zinc finger CCCH-type containing 7B)
- ZKSCAN8 (zinc finger with KRAB and SCAN domains 8)
- ZZEF1 (zinc finger ZZ-type and EF-hand domain containing 1)

Decreased expression (98):
- TRAF1 (TNF receptor associated factor 1)
- SP1 (Sp1 transcription factor)
- CORT (cortistatin)
- PCDHGA10 (protocadherin gamma subfamily A, 10)
- RHOB (ras homolog family member B)
- RFXAP (regulatory factor X associated protein)
- PARG (poly(ADP-ribose) glycohydrolase)
- IL1RAPL2 (interleukin 1 receptor accessory protein like 2)
- TAF15 (TATA-box binding protein associated factor 15)
- VPS39 (VPS39 subunit of HOPS complex)
- CIDEB (cell death inducing DFFA like effector b)
- BANK1 (B cell scaffold protein with ankyrin repeats 1)
- ZC4H2 (zinc finger C4H2-type containing)
- MINDY1 (MINDY lysine 48 deubiquitinase 1)
- HS1BP3 (HCLS1 binding protein 3)
- BRAF (B-Raf proto-oncogene, serine/threonine kinase)
- TTC23 (tetratricopeptide repeat domain 23)
- RPL13P5 (ribosomal protein L13 pseudogene 5)
- AGPAT4 (1-acylglycerol-3-phosphate O-acyltransferase 4)
- HIVEP3 (HIVEP zinc finger 3)
- ZFYVE16 (zinc finger FYVE-type containing 16)
- SLC2A6 (solute carrier family 2 member 6)
- FMOD (fibromodulin)
- PIK3R5 (phosphoinositide-3-kinase regulatory subunit 5)
- PGAP6 (post-GPI attachment to proteins 6)
- CAND2 (cullin associated and neddylation dissociated 2 (putative))
- RNF2 (ring finger protein 2)
- SPATA1 (spermatogenesis associated 1)
- FCGR1A (Fc gamma receptor Ia)
- PDE6H (phosphodiesterase 6H)
- PCYT2 (phosphate cytidylyltransferase 2, ethanolamine)
- HYMAI (hydatidiform mole associated and imprinted)
- MACF1 (microtubule actin crosslinking factor 1)
- CAMKMT (calmodulin-lysine N-methyltransferase)
- LNPEP (leucyl and cystinyl aminopeptidase)
- HERC6 (HECT and RLD domain containing E3 ubiquitin protein ligase family member 6)
- EPHB6 (EPH receptor B6)
- ZNF197 (zinc finger protein 197)
- GPR22 (G protein-coupled receptor 22)
- LRP2 (LDL receptor related protein 2)
- FES (FES proto-oncogene, tyrosine kinase)
- STAT5A (signal transducer and activator of transcription 5A)
- VN1R1 (vomeronasal 1 receptor 1)
- MYBL1 (MYB proto-oncogene like 1)
- TUBA4B (tubulin alpha 4b)
- SIK1 (salt inducible kinase 1)
- TIAM2 (TIAM Rac1 associated GEF 2)
- EPHA4 (EPH receptor A4)
- CHMP6 (charged multivesicular body protein 6)
- AHCTF1 (AT-hook containing transcription factor 1)
- WDR62 (WD repeat domain 62)
- FSTL3 (follistatin like 3)
- ZC3H12A (zinc finger CCCH-type containing 12A)
- TIGD6 (tigger transposable element derived 6)
- PRSS12 (serine protease 12)
- MAK (male germ cell associated kinase)
- SLC12A9 (solute carrier family 12 member 9)
- H2AC17 (H2A clustered histone 17)
- SPINK2 (serine peptidase inhibitor Kazal type 2)
- CFP (complement factor properdin)
- CNTLN (centlein)
- KRT8P12 (keratin 8 pseudogene 12)
- ULK1 (unc-51 like autophagy activating kinase 1)
- SLC15A3 (solute carrier family 15 member 3)
- GRPR (gastrin releasing peptide receptor)
- RIPK1 (receptor interacting serine/threonine kinase 1)
- ADAMTS5 (ADAM metallopeptidase with thrombospondin type 1 motif 5)
- CTSD (cathepsin D)
- BTBD8 (BTB domain containing 8)
- CBX7 (chromobox 7)
- LINC00597 (long independently transcribed non-coding RNA 597)
- PHC1 (polyhomeotic homolog 1)
- SLC22A5 (solute carrier family 22 member 5)
- COL9A2 (collagen type IX alpha 2 chain)
- C11orf21 (chromosome 11 open reading frame 21)
- HPSE (heparanase)
- FOSB (FosB proto-oncogene, AP-1 transcription factor subunit)
- ERN2 (endoplasmic reticulum to nucleus signaling 2)
- HCFC2 (host cell factor C2)
- CDH10 (cadherin 10)
- ACP3 (acid phosphatase 3)
- ELP6 (elongator acetyltransferase complex subunit 6)
- PAFAH1B2 (platelet activating factor acetylhydrolase 1b catalytic subunit 2)
- PIAS3 (protein inhibitor of activated STAT 3)
- SLC22A14 (solute carrier family 22 member 14)
- NOCT (nocturnin)
- BBC3 (BCL2 binding component 3)
- PHACTR1 (phosphatase and actin regulator 1)
- LY6E (lymphocyte antigen 6 family member E)
- TIMP2 (TIMP metallopeptidase inhibitor 2)
- GNG7 (G protein subunit gamma 7)
- PKIG (cAMP-dependent protein kinase inhibitor gamma)
- BTBD18 (BTB domain containing 18)
- TMEM209 (transmembrane protein 209)
- GPR27 (G protein-coupled receptor 27)
- LAIR2 (leukocyte associated immunoglobulin like receptor 2)
- RAB3A (RAB3A, member RAS oncogene family)
- RFPL3 (ret finger protein like 3)
